Gene list: CPC008 A549 6H-ncgc00185090-03-10.0
Species: Homo sapiens
Database: Enrichr library LINCS L1000 Chem Pert
Set type: genes differentially expressed after treatment with a drug or compound
Resource: https://clue.io/

Up-regulated or higher (118):
- ADAMTS7 (ADAM metallopeptidase with thrombospondin type 1 motif 7)
- AFF1 (ALF transcription elongation factor 1)
- AK2 (adenylate kinase 2)
- ALOX5AP (arachidonate 5-lipoxygenase activating protein)
- APOE (apolipoprotein E)
- APRT (adenine phosphoribosyltransferase)
- AQP1 (aquaporin 1 (Colton blood group))
- ARHGEF18 (Rho/Rac guanine nucleotide exchange factor 18)
- ASAP2 (ArfGAP with SH3 domain, ankyrin repeat and PH domain 2)
- ATP1B1 (ATPase Na+/K+ transporting subunit beta 1)
- ATP6V0A1 (ATPase H+ transporting V0 subunit a1)
- BNIP3 (BCL2 interacting protein 3)
- C6orf62 (chromosome 6 open reading frame 62)
- CA4 (carbonic anhydrase 4)
- CANX (calnexin)
- CAPRIN1 (cell cycle associated protein 1)
- CCDC6 (coiled-coil domain containing 6)
- CCHCR1 (coiled-coil alpha-helical rod protein 1)
- CCL17 (C-C motif chemokine ligand 17)
- CHMP3 (charged multivesicular body protein 3)
- CLCA2 (chloride channel accessory 2)
- COPS7B (COP9 signalosome subunit 7B)
- COPS8 (COP9 signalosome subunit 8)
- CPOX (coproporphyrinogen oxidase)
- CRKL (CRK like proto-oncogene, adaptor protein)
- CTSE (cathepsin E)
- CXCR5 (C-X-C motif chemokine receptor 5)
- DCAF11 (DDB1 and CUL4 associated factor 11)
- DDB2 (damage specific DNA binding protein 2)
- DHX38 (DEAH-box helicase 38)
- DKFZP434A062 (uncharacterized LOC26102)
- DMAC2 (distal membrane arm assembly component 2)
- DRD1 (dopamine receptor D1)
- EDEM1 (ER degradation enhancing alpha-mannosidase like protein 1)
- EMG1 (EMG1 N1-specific pseudouridine methyltransferase)
- EPS8 (EGFR pathway substrate 8, signaling adaptor)
- FASTKD5 (FASTK mitochondrial RNA regulator 5)
- FOSL2 (FOS like 2, AP-1 transcription factor subunit)
- GABPB1 (GA binding protein transcription factor subunit beta 1)
- GAPDH (glyceraldehyde-3-phosphate dehydrogenase)
- GJB3 (gap junction protein beta 3)
- GMDS (GDP-mannose 4,6-dehydratase)
- GMFB (glia maturation factor beta)
- HACL2 (2-hydroxyacyl-CoA lyase 2)
- HDAC6 (histone deacetylase 6)
- HSPG2 (heparan sulfate proteoglycan 2)
- HTR3A (5-hydroxytryptamine receptor 3A)
- HUNK (hormonally up-regulated Neu-associated kinase)
- HUS1 (HUS1 checkpoint clamp component)
- ICAM1 (intercellular adhesion molecule 1)
- IDUA (alpha-L-iduronidase)
- IFNGR1 (interferon gamma receptor 1)
- IFT81 (intraflagellar transport 81)
- IGKC (immunoglobulin kappa constant)
- IL12A (interleukin 12A)
- IL22RA1 (interleukin 22 receptor subunit alpha 1)
- INHBE (inhibin subunit beta E)
- ITCH (itchy E3 ubiquitin protein ligase)
- ITGA4 (integrin subunit alpha 4)
- ITGB3 (integrin subunit beta 3)
- ITGB4 (integrin subunit beta 4)
- ITPR1 (inositol 1,4,5-trisphosphate receptor type 1)
- JMJD7 (jumonji domain containing 7)
- KCNF1 (potassium voltage-gated channel modifier subfamily F member 1)
- KLHL26 (kelch like family member 26)
- LAMP2 (lysosome associated membrane protein 2)
- LHCGR (luteinizing hormone/choriogonadotropin receptor)
- LPCAT4 (lysophosphatidylcholine acyltransferase 4)
- LSM14A (LSM14A mRNA processing body assembly factor)
- MAP2K2 (mitogen-activated protein kinase kinase 2)
- MARS1 (methionyl-tRNA synthetase 1)
- MEIS3P1 (Meis homeobox 3 pseudogene 1)
- MFNG (MFNG O-fucosylpeptide 3-beta-N-acetylglucosaminyltransferase)
- MICALL1 (MICAL like 1)
- MPP3 (MAGUK p55 scaffold protein 3)
- MSX1 (msh homeobox 1)
- MT1G (metallothionein 1G)
- MTHFD2 (methylenetetrahydrofolate dehydrogenase (NADP+ dependent) 2, methenyltetrahydrofolate cyclohydrolase)
- MTMR7 (myotubularin related protein 7)
- NBR1 (NBR1 autophagy cargo receptor)
- NCR3 (natural cytotoxicity triggering receptor 3)
- NOX1 (NADPH oxidase 1)
- NPAS2 (neuronal PAS domain protein 2)
- NPBWR2 (neuropeptides B and W receptor 2)
- NPHP4 (nephrocystin 4)
- NR2F6 (nuclear receptor subfamily 2 group F member 6)
- NR4A3 (nuclear receptor subfamily 4 group A member 3)
- NTRK2 (neurotrophic receptor tyrosine kinase 2)
- NUDT21 (nudix hydrolase 21)
- OGFRL1 (opioid growth factor receptor like 1)
- OR10J1 (olfactory receptor family 10 subfamily J member 1)
- PIGF (phosphatidylinositol glycan anchor biosynthesis class F)
- PMP22 (peripheral myelin protein 22)
- PMPCA (peptidase, mitochondrial processing subunit alpha)
- PMS2P5 (PMS1 homolog 2, mismatch repair system component pseudogene 5)
- PNLIPRP2 (pancreatic lipase related protein 2 (gene/pseudogene))
- PRAMEF11 (PRAME family member 11)
- PRKCI (protein kinase C iota)
- PRNP (prion protein (Kanno blood group))
- PTGES (prostaglandin E synthase)
- PTPRJ (protein tyrosine phosphatase receptor type J)
- RAB3GAP2 (RAB3 GTPase activating non-catalytic protein subunit 2)
- RADX (RPA1 related single stranded DNA binding protein, X-linked)
- RTN3 (reticulon 3)
- SLC17A7 (solute carrier family 17 member 7)
- SLC1A4 (solute carrier family 1 member 4)
- ST3GAL6 (ST3 beta-galactoside alpha-2,3-sialyltransferase 6)
- TAF4 (TATA-box binding protein associated factor 4)
- TAF6 (TATA-box binding protein associated factor 6)
- TAX1BP1 (Tax1 binding protein 1)
- TCF12 (transcription factor 12)
- TCP10L (t-complex 10 like)
- TM4SF1 (transmembrane 4 L six family member 1)
- UBE2C (ubiquitin conjugating enzyme E2 C)
- UCP3 (uncoupling protein 3)
- USP1 (ubiquitin specific peptidase 1)
- XK (X-linked Kx blood group antigen, Kell and VPS13A binding protein)
- ZKSCAN4 (zinc finger with KRAB and SCAN domains 4)

Down-regulated or lower (80):
- AASDHPPT (aminoadipate-semialdehyde dehydrogenase-phosphopantetheinyl transferase)
- ABHD2 (abhydrolase domain containing 2, acylglycerol lipase)
- ADCY2 (adenylate cyclase 2)
- AIMP2 (aminoacyl tRNA synthetase complex interacting multifunctional protein 2)
- AMZ2 (archaelysin family metallopeptidase 2)
- APBB2 (amyloid beta precursor protein binding family B member 2)
- ARHGAP25 (Rho GTPase activating protein 25)
- ARID5B (AT-rich interaction domain 5B)
- ARIH2 (ariadne RBR E3 ubiquitin protein ligase 2)
- ATF7IP (activating transcription factor 7 interacting protein)
- ATG2B (autophagy related 2B)
- ATXN7L1 (ataxin 7 like 1)
- B3GALT1 (beta-1,3-galactosyltransferase 1)
- BLOC1S1 (biogenesis of lysosomal organelles complex 1 subunit 1)
- BMP1 (bone morphogenetic protein 1)
- BMP2K (BMP2 inducible kinase)
- BRD4 (bromodomain containing 4)
- C11orf71 (chromosome 11 open reading frame 71)
- CACNA1I (calcium voltage-gated channel subunit alpha1 I)
- CASP10 (caspase 10)
- CASP3 (caspase 3)
- CBX1 (chromobox 1)
- CD209 (CD209 molecule)
- CDHR1 (cadherin related family member 1)
- CHD3 (chromodomain helicase DNA binding protein 3)
- CHL1 (cell adhesion molecule L1 like)
- CHMP1B (charged multivesicular body protein 1B)
- CLDN7 (claudin 7)
- CLPP (caseinolytic mitochondrial matrix peptidase proteolytic subunit)
- CNPY2 (canopy FGF signaling regulator 2)
- COL19A1 (collagen type XIX alpha 1 chain)
- CREBBP (CREB binding lysine acetyltransferase)
- CREBZF (CREB/ATF bZIP transcription factor)
- CTTN (cortactin)
- CYP39A1 (cytochrome P450 family 39 subfamily A member 1)
- DCAF6 (DDB1 and CUL4 associated factor 6)
- DCUN1D4 (defective in cullin neddylation 1 domain containing 4)
- DDR1 (discoidin domain receptor tyrosine kinase 1)
- DNAH9 (dynein axonemal heavy chain 9)
- DNPH1 (2'-deoxynucleoside 5'-phosphate N-hydrolase 1)
- DOCK5 (dedicator of cytokinesis 5)
- DSP (desmoplakin)
- EBF2 (EBF transcription factor 2)
- ECD (ecdysoneless cell cycle regulator)
- EDA (ectodysplasin A)
- EHMT1 (euchromatic histone lysine methyltransferase 1)
- ELF5 (E74 like ETS transcription factor 5)
- ELK4 (ETS transcription factor ELK4)
- FANCI (FA complementation group I)
- FBXO11 (F-box protein 11)
- FKBP4 (FKBP prolyl isomerase 4)
- GABRB3 (gamma-aminobutyric acid type A receptor subunit beta3)
- GABRR2 (gamma-aminobutyric acid type A receptor subunit rho2)
- GINS1 (GINS complex subunit 1)
- GNPDA1 (glucosamine-6-phosphate deaminase 1)
- HESX1 (HESX homeobox 1)
- HGF (hepatocyte growth factor)
- HLA-DRA (major histocompatibility complex, class II, DR alpha)
- KIAA0753 (KIAA0753)
- KIF14 (kinesin family member 14)
- NRAS (NRAS proto-oncogene, GTPase)
- PGRMC1 (progesterone receptor membrane component 1)
- PLA2G15 (phospholipase A2 group XV)
- PLSCR4 (phospholipid scramblase 4)
- PLXNA1 (plexin A1)
- PRCP (prolylcarboxypeptidase)
- PTK2B (protein tyrosine kinase 2 beta)
- RFX1 (regulatory factor X1)
- RPL18 (ribosomal protein L18)
- SEC22B (SEC22 homolog B, vesicle trafficking protein)
- SLC22A1 (solute carrier family 22 member 1)
- SMNDC1 (survival motor neuron domain containing 1)
- SPEN (spen family transcriptional repressor)
- SRGN (serglycin)
- SYNE2 (spectrin repeat containing nuclear envelope protein 2)
- TNFRSF4 (TNF receptor superfamily member 4)
- TSPAN4 (tetraspanin 4)
- USP14 (ubiquitin specific peptidase 14)
- UTP25 (UTP25 small subunit processome component)
- XBP1 (X-box binding protein 1)
